# LJP005 PC3 24H-TWS-119-3.33

Organism: Homo sapiens
Source: Enrichr library LINCS L1000 Chem Pert
Set type: genes differentially expressed after treatment with a drug or compound
Resource: https://clue.io/

Up-regulated or higher (40):
ANXA3, ARNT2, ASS1, ATP9A, AZGP1, CD24, CLIC5, COL3A1, COL5A2, CTNND1, CYP4B1, DNAJA3, EIF5A, EPCAM, FGB, GOLGA8B, H2AC6, IGHMBP2, IRS2, KRT18, KRT23, MPZL2, NR2F1, NR4A2, PFKL,
PPOX, RASSF2, SDC4, SH3GLB2, SH3YL1, SLC5A6, SOX11, STK39, TCF7L2, TGIF1, TM4SF1, TRIM2, TSPAN8, USP6NL, VCAM1

Down-regulated or lower (44):
ABCC5 ABCG2 ACTA2 ADA ALDH1A2 AP1S2 ARMCX1 BAG2 CXCL8 EIF5A ENPP2 FXYD2 HLA-DRA HLA-DRB1 IFIT1 IGFBP3 IL13RA2 IL1B IRAG2 LPXN MAL MS4A6A MT1M NAMPT NKX3-1
POPDC3 PRAME RCAN2 RGS5 SERPINE1 SESN1 SH2D1A SH3TC1 SLC25A46 SLC3A1 SPP1 SRPX STC1 TENT5A TFF1 TFF3 TFPI2 TGFBI YWHAE
